# bupivacaine-2404

Organism: Homo sapiens
Source: Harmonizome dataset CMAP Signatures of Differentially Expressed Genes for Small Molecules
Set type: small molecule perturbation
Association: gene-small molecule associations by differential expression of gene following small molecule perturbation
Measurement: gene expression by microarray

Increased expression (97):
- AGRN (agrin)
- AKAP8L (A-kinase anchoring protein 8 like)
- ALOX5 (arachidonate 5-lipoxygenase)
- ARID4B (AT-rich interaction domain 4B)
- ARRB1 (arrestin beta 1)
- BMP8A (bone morphogenetic protein 8a)
- BMPR2 (bone morphogenetic protein receptor type 2)
- BTD (biotinidase)
- BUB1 (BUB1 mitotic checkpoint serine/threonine kinase)
- C1RL (complement C1r subcomponent like)
- CASS4 (Cas scaffold protein family member 4)
- CD300C (CD300c molecule)
- CD79B (CD79b molecule)
- CDC42BPA (CDC42 binding protein kinase alpha)
- CDKL3 (cyclin dependent kinase like 3)
- CDO1 (cysteine dioxygenase type 1)
- CDS2 (CDP-diacylglycerol synthase 2)
- CHPF (chondroitin polymerizing factor)
- CNGB3 (cyclic nucleotide gated channel subunit beta 3)
- COL14A1 (collagen type XIV alpha 1 chain)
- CRABP2 (cellular retinoic acid binding protein 2)
- CRHR2 (corticotropin releasing hormone receptor 2)
- CRIP1 (cysteine rich protein 1)
- CRMP1 (collapsin response mediator protein 1)
- DLGAP1 (DLG associated protein 1)
- DSC3 (desmocollin 3)
- DTNA (dystrobrevin alpha)
- EIF1 (eukaryotic translation initiation factor 1)
- EYA3 (EYA transcriptional coactivator and phosphatase 3)
- FCGR2C (Fc gamma receptor IIc (gene/pseudogene))
- FCMR (Fc mu receptor)
- FGD6 (FYVE, RhoGEF and PH domain containing 6)
- FGF22 (fibroblast growth factor 22)
- FXYD2 (FXYD domain containing ion transport regulator 2)
- GABRR2 (gamma-aminobutyric acid type A receptor subunit rho2)
- GAN (gigaxonin)
- GFER (growth factor, augmenter of liver regeneration)
- GLYR1 (glyoxylate reductase 1 homolog)
- GMPR (guanosine monophosphate reductase)
- GRM1 (glutamate metabotropic receptor 1)
- GSTT4 (glutathione S-transferase theta 4)
- HNRNPH1 (heterogeneous nuclear ribonucleoprotein H1)
- HOXA9 (homeobox A9)
- ICMT (isoprenylcysteine carboxyl methyltransferase)
- IDH3G (isocitrate dehydrogenase (NAD(+)) 3 non-catalytic subunit gamma)
- IL27RA (interleukin 27 receptor subunit alpha)
- ITIH1 (inter-alpha-trypsin inhibitor heavy chain 1)
- JAKMIP2 (janus kinase and microtubule interacting protein 2)
- KCNK1 (potassium two pore domain channel subfamily K member 1)
- LAMP1 (lysosome associated membrane protein 1)
- LILRA5 (leukocyte immunoglobulin like receptor A5)
- LINC00597 (long independently transcribed non-coding RNA 597)
- MICALL1 (MICAL like 1)
- NEBL (nebulette)
- NLGN1 (neuroligin 1)
- OLFML2A (olfactomedin like 2A)
- OVGP1 (oviductal glycoprotein 1)
- PCIF1 (phosphorylated CTD interacting factor 1)
- PDLIM2 (PDZ and LIM domain 2)
- PIGQ (phosphatidylinositol glycan anchor biosynthesis class Q)
- PLK4 (polo like kinase 4)
- PLSCR4 (phospholipid scramblase 4)
- PMS2P3 (PMS1 homolog 2, mismatch repair system component pseudogene 3)
- PPP2R5B (protein phosphatase 2 regulatory subunit B'beta)
- PRKAR2A (protein kinase cAMP-dependent type II regulatory subunit alpha)
- PRSS23 (serine protease 23)
- RAB40AL (RAB40A like)
- RAP1GAP2 (RAP1 GTPase activating protein 2)
- RASGRP2 (RAS guanyl releasing protein 2)
- RCN3 (reticulocalbin 3)
- RTL8A (retrotransposon Gag like 8A)
- RUNX1 (RUNX family transcription factor 1)
- RXRB (retinoid X receptor beta)
- SCNN1A (sodium channel epithelial 1 subunit alpha)
- SIPA1L3 (signal induced proliferation associated 1 like 3)
- SLC10A1 (solute carrier family 10 member 1)
- SLC19A1 (solute carrier family 19 member 1)
- SLC2A8 (solute carrier family 2 member 8)
- SLC35D2 (solute carrier family 35 member D2)
- SLC35F6 (solute carrier family 35 member F6)
- SLC5A12 (solute carrier family 5 member 12)
- SNAPC5 (small nuclear RNA activating complex polypeptide 5)
- SP1 (Sp1 transcription factor)
- SPX (spexin hormone)
- SS18 (SS18 subunit of BAF chromatin remodeling complex)
- STBD1 (starch binding domain 1)
- SULT2B1 (sulfotransferase family 2B member 1)
- TAPBP (TAP binding protein)
- TFDP3 (transcription factor Dp family member 3)
- TNFRSF9 (TNF receptor superfamily member 9)
- TNFSF9 (TNF superfamily member 9)
- TRA (T cell receptor alpha locus)
- TRAF4 (TNF receptor associated factor 4)
- TSC22D4 (TSC22 domain family member 4)
- U2AF2 (U2 small nuclear RNA auxiliary factor 2)
- VCX2 (variable charge X-linked 2)
- WIPI1 (WD repeat domain, phosphoinositide interacting 1)

Decreased expression (98):
- C1orf159 (chromosome 1 open reading frame 159)
- EMILIN2 (elastin microfibril interfacer 2)
- CNPY4 (canopy FGF signaling regulator 4)
- NRBP1 (nuclear receptor binding protein 1)
- CAPN15 (calpain 15)
- GTF2IRD1 (GTF2I repeat domain containing 1)
- CX3CR1 (C-X3-C motif chemokine receptor 1)
- WDR19 (WD repeat domain 19)
- PPARG (peroxisome proliferator activated receptor gamma)
- ZNF862 (zinc finger protein 862)
- BAP1 (BRCA1 associated deubiquitinase 1)
- TEC (tec protein tyrosine kinase)
- ANXA2P2 (annexin A2 pseudogene 2)
- IL18 (interleukin 18)
- TNFSF13 (TNF superfamily member 13)
- SNAPC2 (small nuclear RNA activating complex polypeptide 2)
- SLC22A5 (solute carrier family 22 member 5)
- GIT1 (GIT ArfGAP 1)
- RNF121 (ring finger protein 121)
- GAMT (guanidinoacetate N-methyltransferase)
- C11orf68 (chromosome 11 open reading frame 68)
- SMA4
- NT5M (5',3'-nucleotidase, mitochondrial)
- TM7SF2 (transmembrane 7 superfamily member 2)
- DDX60 (DExD/H-box helicase 60)
- ZNF747 (zinc finger protein 747)
- CCDC85C (coiled-coil domain containing 85C)
- IKZF5 (IKAROS family zinc finger 5)
- RPAP1 (RNA polymerase II associated protein 1)
- CAPN1 (calpain 1)
- MLPH (melanophilin)
- PIK3R5 (phosphoinositide-3-kinase regulatory subunit 5)
- CYP2R1 (cytochrome P450 family 2 subfamily R member 1)
- POLM (DNA polymerase mu)
- MCTP2 (multiple C2 and transmembrane domain containing 2)
- PLCB3 (phospholipase C beta 3)
- FAM184A (family with sequence similarity 184 member A)
- BOLA1 (bolA family member 1)
- GTF3C5 (general transcription factor IIIC subunit 5)
- HOPX (HOP homeobox)
- RIPK1 (receptor interacting serine/threonine kinase 1)
- LSP1 (lymphocyte specific protein 1)
- STUM (stum, mechanosensory transduction mediator homolog)
- ADAM23 (ADAM metallopeptidase domain 23)
- TUBA3C (tubulin alpha 3c)
- PEX26 (peroxisomal biogenesis factor 26)
- MICAL3 (microtubule associated monooxygenase, calponin and LIM domain containing 3)
- EDC4 (enhancer of mRNA decapping 4)
- CD34 (CD34 molecule)
- FCHO1 (FCH and mu domain containing endocytic adaptor 1)
- KMT5A (lysine methyltransferase 5A)
- ZNF428 (zinc finger protein 428)
- PIP4K2C (phosphatidylinositol-5-phosphate 4-kinase type 2 gamma)
- MUL1 (mitochondrial E3 ubiquitin protein ligase 1)
- LRP5 (LDL receptor related protein 5)
- DECR2 (2,4-dienoyl-CoA reductase 2)
- RFPL1S (RFPL1 antisense RNA 1)
- CAMKMT (calmodulin-lysine N-methyltransferase)
- ERN2 (endoplasmic reticulum to nucleus signaling 2)
- GPRIN2 (G protein regulated inducer of neurite outgrowth 2)
- RAB3A (RAB3A, member RAS oncogene family)
- PGAP6 (post-GPI attachment to proteins 6)
- ANAPC2 (anaphase promoting complex subunit 2)
- ATP8B2 (ATPase phospholipid transporting 8B2)
- CHMP6 (charged multivesicular body protein 6)
- HAMP (hepcidin antimicrobial peptide)
- TNRC6B (trinucleotide repeat containing adaptor 6B)
- NR1H2 (nuclear receptor subfamily 1 group H member 2)
- OCEL1 (occludin/ELL domain containing 1)
- IL4R (interleukin 4 receptor)
- KIAA0753 (KIAA0753)
- SPATA2L (spermatogenesis associated 2 like)
- DHRS3 (dehydrogenase/reductase 3)
- RNASE3 (ribonuclease A family member 3)
- SPP1 (secreted phosphoprotein 1)
- H2BC6 (H2B clustered histone 6)
- NIPAL2 (NIPA like domain containing 2)
- CA5BP1 (carbonic anhydrase 5B pseudogene 1)
- SPON2 (spondin 2)
- RAB33B (RAB33B, member RAS oncogene family)
- PADI1 (peptidyl arginine deiminase 1)
- IRAK4 (interleukin 1 receptor associated kinase 4)
- NBEAL2 (neurobeachin like 2)
- USP27X (ubiquitin specific peptidase 27 X-linked)
- FGL1 (fibrinogen like 1)
- SLC29A3 (solute carrier family 29 member 3)
- LTBP2 (latent transforming growth factor beta binding protein 2)
- CISH (cytokine inducible SH2 containing protein)
- OTUD3 (OTU deubiquitinase 3)
- ZNF701 (zinc finger protein 701)
- TEDC2 (tubulin epsilon and delta complex 2)
- THRAP3 (thyroid hormone receptor associated protein 3)
- MEGF8 (multiple EGF like domains 8)
- IFITM3 (interferon induced transmembrane protein 3)
- PRKG2 (protein kinase cGMP-dependent 2)
- IFT81 (intraflagellar transport 81)
- RNF122 (ring finger protein 122)
- ADGRE2 (adhesion G protein-coupled receptor E2)
